Organism: Homo sapiens
Source: Enrichr library HDSigDB Human 2021
Set type: gene signatures collected for Huntington's disease research
Resource: https://www.hdinhd.org/

Genes (441):
A2M, AASDHPPT, ABCG4, ABHD1, ABLIM1, ACAN, ACTL6B, ADA, ADARB1, ADI1, ALDH7A1, AMACR, AMER2, ANKRD29, AP4M1, APBA1, APOC1, ARHGAP26, AS3MT, ASAH2, ASGR1, ASPH, ASPNAT, ATXN2, ATXN2L,
B3GALT1, BACE1, BCAT2, BCO2, BICC1, BLOC1S2, BLOC1S6, BRCA1, BUB1B-PAK6, C1GALT1, CABCOCO1, CABP1, CACNA2D1, CALML4, CCL15, CCL23, CCL28, CCNE2, CCNY, CCSER2, CD24, CD44, CDKL3, CDKN1B, CDT1,
CEP250, CEP85, CFAP300, CFAP69, CHL1, CHURC1, CIDEA, CISD2, CLASP2, CLDN34, CLMP, CLPTM1, CNBD2, CNMD, CNNM1, COL3A1, COX7B2, CRYAB, CTNNAL1, CTTNBP2, CYB5D2, CYBRD1, CYP2S1, DAAM2, DACT3,
DBNDD2, DCPS, DCTN4, DDIT4, DDIT4L, DECR1, DHDH, DIRAS1, DLK1, DMKN, DMP1, DRC1, DRC12, DRC3, DRD2, DSC3, DTX4, E2F6, ECRG4, EDIL3, EGR1, EIF2AK4, EIF2S2, EIF4E, ELAVL1,
EN1, ENKUR, EPB41L1, EPB41L4B, EPOP, ERCC2, ESCO1, ETAA1, EXD1, EXTL1, FABP7, FAM107A, FAM227B, FANCF, FBLN2, FBN2, FBXO17, FCN1, FCN2, FGF14, FHIP2A, FKRP, FMN1, FMO1, FTL,
FXYD2, GABRB2, GABRG3, GALC, GATM, GBP1, GBP2, GBP3, GFAP, GLB1, GLMN, GOLGA7B, GOLM2, GPX7, GREB1, GRIA2, GSTCD, GSTO2, HAPLN1, HAPLN4, HAUS2, HELLS, HIGD1C, HIPK2, HJURP,
HMBOX1, HMBS, HRH3, HSPA1A, HSPA1B, HTATIP2, HYOU1, IFT46, IGF1R, ILRUN, IMPACT, INA, IQSEC1, IRF3, IRGM, ISOC1, IVD, JAG1, JAKMIP1, JMJD7, JMJD7-PLA2G4B, KCNA1, KCNC3, KCNG4, KCNN2,
KDELR2, KIDINS220, KIF5B, KLF13, KLK6, KMT2E, KRT10, LAMA1, LAMA3, LATS2, LDB3, LDHA, LDLRAD4, LGALS1, LGI3, LHFPL3, LIPA, LPCAT3, LRBA, LSM11, LSM8, LYNX1, LYNX1-SLURP2, MAGI1, MAK,
MAMDC2, MAP1A, MAP2K7, MAPRE1, MARK4, MASP1, MATN2, MATN4, MCM9, MCOLN1, MCUB, MDFIC2, MEIG1, MFAP1, MINAR2, MIOS, MIR100HG, MMP2, MMP24, MMRN2, MOSPD3, MPEG1, MPZL2, MRPL33, MRPL55,
MTMR2, MTX3, NACC2, NAT8, NAT8B, NDEL1, NFATC2, NFIC, NFIL3, NHSL1, NIT2, NKAPD1, NOL4, NORAD, NOSIP, NPTX2, NRXN2, NSD1, NTSR2, NUP210, NUP54, NUP62, NXPE4, OPA3, PACSIN1,
PAFAH1B3, PAK6, PALM2AKAP2, PAN3, PANX2, PAQR4, PCDH17, PCDHB15, PCDHB3, PCDHB4, PCOLCE, PCYOX1L, PDGFD, PDIA3, PDIA5, PDK4, PDLIM5, PGLYRP1, PHF20, PI4K2A, PIBF1, PIK3AP1, PISD, PITPNC1, PKD2L1,
PLA2G4B, PLA2G4E, PLBD2, PLIN4, PLPP6, PLPPR1, PLVAP, PMEPA1, PNKP, PNMA1, PNMA2, PNMA8A, POFUT1, POFUT3, POLR2A, PPIL6, PPIP5K1, PPP1CB, PPP5C, PRKAG2, PRKD2, PRMT3, PROCR, PRPF31, PRR18,
PRRT4, PRTN3, PSMD6, PTAR1, PTGIS, PTOV1, PTPN5, PTS, PTTG1, PTTG2, PTTG3P, PWP1, PXYLP1, QPCTL, QTRT2, RAB37, RAMAC, RAMACL, RAPGEF4, RASD2, RASSF2, RBL1, RBM12, RBM28, REC8,
RFC3, RGCC, RGL1, RIOK3, RIOX2, RNASE4, RNASEK, RNF122, RNF41, RNLS, RPA3, RPL13A, RPL15, RPL21, RPS3, RPS9, RRAD, RSPH10B, RSPH10B2, RSPH9, RSRP1, S100A6, SAXO2, SC5D, SCN2B,
SCN4B, SCN8A, SCRT1, SDC4, SEMA3D, SEMA6B, SERINC3, SFRP5, SFXN2, SGMS1-AS1, SH2D5, SLC15A2, SLC16A2, SLC22A2, SLC22A6, SLC2A12, SLC6A11, SLC6A16, SMIM3, SMOC1, SNRPN, SNURF, SNX5, SOD3, SORBS1,
SOX11, SPP1, SRPK2, SRR, STARD9, STN1, STX3, SULT2B1, SYPL1, SYT2, SYT4, TAF7, TBX3, TESC, TFPI, TFR2, THBS2, THG1L, THOC1, TLCD3B, TLE1, TMCO6, TMEM25, TMEM86A, TMEM87A,
TMOD1, TMT1A, TNC, TOMM7, TOP2B, TOX2, TP53BP1, TP53RK, TRAPPC6A, TRHDE, TRMT6, TSC22D1, TSTD2, TXNIP, UBAP1, UBASH3B, UEVLD, UMAD1, UPP2, VEGFC, VPS39, VTN, XDH, XPO7, ZBTB16,
ZBTB44, ZC3H4, ZCCHC3, ZFAND5, ZFP64, ZIK1, ZMYND8, ZNF136, ZNF180, ZNF235, ZNF316, ZNF333, ZNF385A, ZNF45, ZNF846, ZSCAN29

Set: Expression In Mesencephalon Of 6 Mon Ataxin-2 KO Spinocerebellar Ataxia 2 Mice GSE55177
Study: GSE55177
